# Capivasertib_SW 1088

Organism: Homo sapiens
Source: Harmonizome dataset Tahoe Therapeutics Tahoe 100M Perturbation Atlas
Set type: drug perturbation
Association: gene-drug perturbation associations by differential expression of gene following drug perturbation
Measurement: gene expression by RNA-seq

Capivasertib perturbation in SW 1088 cell line (Tahoe Therapeutics)

Increased expression (100):
COL6A3 ELL2 SDC4 FNDC3B MYH9 ERRFI1 CADM1 TGFBI FAM13A FN1 RAB1A HIP1 POLR2A ANKRD11 RNF145 ZNF395 ATP13A3 CD44 SLC2A1 SOD2 KMT2E ANXA2 TMSB10 RTN4 ITGA5
ARRDC3 OGA HYCC1 RABGEF1 ECE1 RLF SHB SLC6A6 P4HA1 TENT5A SLC4A7 NDRG1 KDM5B NAMPT BHLHE40 MYO9B DSCAM KCNMA1 COL6A2 UBE2H IGFBP5 WASF2 ZMIZ1 PTPN12 SQSTM1
PPFIBP1 LHFPL2 LAMC1 AHNAK MARCHF6 STAT3 YWHAQ TRA2A RALY NFAT5 XPO1 ITGA3 AFF4 LRRFIP1 SYNJ2 ASAP1 HIF1A RNF24 RINT1 PALLD CLIP2 HILPDA PPP1CB HPCAL1 CYLD
YWHAZ MATR3 ACVR1 ACTR3 RBM39 RYBP DYRK1A COL1A1 ITCH SP100 HIPK2 AVL9 TAB2 DPYSL2 RAB8B IQGAP1 SRP54 CLIC4 CSNK1A1 PFKFB4 SLC2A3 ZNF292 CCNI NRXN3 SEPTIN7

Decreased expression (100):
IGFBP3, HSP90B1, PDE4D, MT2A, EGFR, CDH13, IL6, CXCL8, VIM, RPL37A, GBE1, PSD3, DST, RPS6, TMEM158, TNS3, ACTG1, ZC3HAV1, GAPDH, EXOC4, RPS8, ARHGAP24, RPS12, RAD51B, ASPH,
SPARC, B2M, EFNA5, NALF1, RPLP2, SMYD3, RORA, MARCKS, ZMYND8, WWOX, RPL11, COL5A2, RPL28, LMO7, INHBA, VDAC1, AKAP12, TPT1, PDIA6, RPS3, LRBA, RPS27A, PDIA3, VCL, RPS16,
LOC102724023, CD55, PLCB1, TENM3, ROBO1, RAI14, EIF4G3, MAGT1, ADAMTS6, PRKCA, RPS29, ATXN1, ROBO2, PDE10A, CCDC14, BIRC6, RPS11, DEK, ATM, ZSWIM6, POTEF, NKD1, SPOCK1, FER, RPL9,
GNPDA1, AKAP9, COL5A1, RACK1, AKT3, RPL38, FLNB, EEF1G, TTC28, PRKG1, TCF12, F3, TBC1D22A, MCL1, RPS10, SOX5, RPL23, CARD16, MAML3, HERPUD1, CAMK2D, PYGL, CHD6, RASAL2, YWHAB
